Etodolac-24 mg/kg in CMC-Rat-Liver-1d
Rattus norvegicus, Enrichr library DrugMatrix

Set type: genes differentially expressed in rat or human cells and tissues after a compound
Resource: https://ntp.niehs.nih.gov/drugmatrix/

Up-regulated or higher (291):
Abcb11, Abcc6, Acaa2, Acadl, Acox2, Acp2, Acp5, Adh1c, Agpat2, Agt, Ahcy, Aif1, Ak3, Akap8l, Akr1a1, Alad, Anapc2, Ang, Aox1, Ap2m1, Apoa2, Apoe, Arap1, Arf5, Asb8,
Asgr1, Asgr2, Atp5mc1, Atp5mc2, Atp5mf, Atp5pb, Atp5po, Atp6ap2, Avpr1a, Azgp1, Bach1, Bsg, C1qa, C1qb, C1qbp, C3, C4bpb, C9, Ca5a, Calm2, Carhsp1, Cavin3, Cbs, Ccs, Cd14,
Cd302, Cd74, Cdip1, Cdo1, Cela1, CES5, Cfl1, Chkb, Cideb, Cisd3, Clec4a3, Clta, Clu, Cmtr1, Col18a1, Copz1, Cox5a, Cox7b, Cp, Creg1, Csad, Csrp1, Ctsh, Ctsl, Cuta,
Cxcl12, Cyb5a, Cyp1a2, Cyp2a2, Cyp2e1, Cyp2f4, Cyp3a18, Cyp3a23-3a1, Cyp4f6, Dcxr, Decr1, Dhrs3, Dnajc3, Dnase1l3, Uox, Dpm2, Eci3, Eef2, Ehhadh, Eif4e2, Emc3, Erp29, Etfb, Ethe1, F10,
F5, Fabp1, Fbp1, Fbxo9, Fbxw5, Fgb, Fh, Fmo5, Ftcd, Fth1, Fuca1, Gabarap, Galnt2, Gamt, Gchfr, Gjb1, Glod5, Gnmt, Gpat4, Grn, Gsap, Gsta2, Gstt1, Gstt3, H1f0,
Haao, Hacl1, Hdac1, Helz2, Hmga2, Hp, Hprt1, Hsd17b6, HSD3B, Igfbp3, Ip6k1, Irak1, Itih3, Itih4, Jtb, Kank1, Kdelr1, Kmt2b, Lamp1, Ldha, Lipc, Lmbrd1, Lsr, Macrod1, Macroh2a1,
Map2k5, Mgst1, Mif, Mlycd, Mmp14, Mpp1, Mpst, Mrpl11, Mrpl27, Mrps16, Msmo1, Mvk, Ndufa3, Ndufaf8, Ndufb10, Ndufb7, Ndufs7, Net1, Nherf1, Nipsnap1, Nlgn2, Nlrp6, Nme2, Nme3, Nop53,
Npc2, Nubp1, Nudt16, Oaf, Orm1, Os9, Osbpl9, Osgin1, P2ry2, Papss2, Pgam1, Pgap2, Pgk1, Pgrmc2, Phlda3, Pigr, Plekhb1, Plpp3, Pon1, Popdc2, Ppdpf, Prdx1, Prdx2, Proc, Prodh1,
Prph, Prxl2b, Psmc1, Psmc4, Psmd2, Psmd3, Psmd4, Psme1, Psme2, Psmg1, Pts, Pttg1ip, Puf60, Rab38, Rack1, Raly, Rbp1, Rcl1, Reep6, Retsat, Rex1bd, RGD1561181, RGD1564906, RGD1565889, Rnaset2,
Rnls, Rpl10, Rpl10a, Rpl21, Rpl29, Rpl39, Rpl6, Rps10, Rps15, Rps19, Rps3a, Rpsa, Scamp4, Scarb1, Sdc2, Sdf4, Selenbp1, Serpina3c, Serpina3m, Serping1, Sft2d2, Sgta, Sigmar1, Slc22a1, Slc22a18,
Slc22a7, Slc25a3, Slc39a4, Slco2b1, Slpi, Smpd1, Sod1, Sparc, Srrm2, Stac3, Stap2, Stard10, Stmp1, Stt3b, Sult1a1, Swi5, Tgm2, Tle5, Tln1, Tmed9, Tmem176a, Tmem97, Tpcn1, Trappc1, Trappc2l,
Tsc22d1, Tst, Ttn, Tuba1b, Ube2l6, UGT1A6, Uqcrc2, Urah, Urod, Use1, Vkorc1, Vtn, Wbp1l, Xylb, Ybx1, Zfp219

Down-regulated or lower (309):
Tsku, Tm4sf4, Pdia3, Mbl1, Bnip3l, Pdia4, Ppp1r3c, Nptxr, Slc6a13, Slc31a1, Abi1, Tagln2, Sub1, Tacr1, Glul, Mrpl41, Ran, Ybx3, Cyp2c11, Otc, Tspan12, Uqcc2, Nrep, Pecr, Degs1,
Ces1c, Slc2a2, Tfrc, LOC120102456, Acsl1, Smim14, Nfe2l2, Lamtor2, Atp6v0b, Nfib, Selenof, Snx3, Serpini2, Tmem150a, Pmpca, Rab11a, Rpl23, Amfr, Ugt2b15, Gclm, Aldh3a2, Mfsd2a, Mrps5, Rarres2, Acly,
Mtch2, Tmed2, Tat, Ccdc80, Cavin2, Scp2, Psma4, Rab29, Acadvl, Itpa, Tmem205, Apoc1, Sar1b, Akap4, Rmnd5a, Pgap6, Cyp2c22, Adora3, Sult1e1, Ssx2ip, Pklr, Stbd1, Tmed7, Apcs, Mpc1,
Atp5f1c, Mst1, Cpt1a, Nap1l4, Snx5, Eef1b2, Usp5, Ttc13, Tmem256, Cdc42, Mrpl32, Dnaja2, Pnp, Mrpl15, Serpina3n, Cd1d1, Bzw1, Ubl3, Nupr1, Auh, Dram2, Echs1, Clec4f, Vegfa, Tpm4,
Icam1, Tpt1, Rbis, Cycs, Psmb4, Wfdc2, Sdhb, Zfand6, Cyp7a1, Clpx, Cth, Erlin1, Dst, Bloc1s2, Arl6ip5, Lamtor1, Akr1d1, Apoa1, Gck, Cmbl, Msrb1, Rpl35a, Sec22b, Akr1c14, Pgrmc1,
Dhtkd1, Tram1, Fbxo7, Rrp7a, Hrg, Sccpdh, Sc5d, Gc, Eif5, Hao2, Grpel1, Bkgd, Washc3, Hspb8, Cul3, Rps8, Aldh6a1, Kynu, Prdx4, Dstn, Cept1, Tfam, Asic3, Amacr, Dusp7,
Cebpa, Psme4, Ctsc, Herpud1, Spcs3, Polg2, Ugp2, Clk4, Cpb2, Pmvk, Timm23, Gstm1, Gsta3, Fabp7, Plekhf1, Serpina10, Mrps25, C18h18orf32, Acsl4, Echdc2, Ccdc47, Dusp11, Tmem147, Usp2, Hsd17b2, Hspe1,
Ubqln1, Mrps9, Zfp354a, Rps17, G6pc1, Uso1, Fasn, Pfkfb1, Crot, Thada, Rpp14, Ca3, Mogs, Dio1, Psmb7, P4hb, Cdc50a, Atp6v1c1, Selenop, Tcp1, Npm1, Cacybp, Baat, Suclg1, C13h1orf115,
A2m, Slc27a2, Rida, Sorbs2, Trappc13, Tln2, Mrpl53, Sars1, Pfdn1, Pfdn5, Rnf10, Ube2z, Gbe1, Fkbp11, Atp5mc3, Ssr3, Pabir1, Ankrd13c, Havcr1, Yipf5, Fndc3a, Mrpl16, Tbca, Hnrnpk, Arf4,
Gclc, Pemt, Ube2b, Klf9, RGD1563521, Grhpr, Mrpl28, Tm9sf2, Ctsf, Acads, Dnpep, Cox14, Cib1, Cstb, SULT1C1, Atp5f1a, Ammecr1l, Nomo1, Lage3, Rcbtb2, Psma1, Naxd, Nr1h4, Eif2s2, Txnip,
Wdr18, Hbp1, Yrdc, Prodh2, Cisd1, Txn1, Usp3, Btf3, Ephx1, Yipf1, Ipo7, Ltap1, Dpys, C5l1, Hadh, Mrps12, Pacc1, Rnase4, Aadac, Uba2, Ddc, Slc10a1, Pcbp1, Mrps7, Gk,
Rps20, Mrfap1, Prelid1, Adamts1, Cfap20, Babam2, Dnajc15, Pitpnb, Sert1, Comt, LOC685548, Slc40a1, S100a16, Rbks, Mat1a, Gnpnat1, Fetub, Adtrp, Hspa5, G0s2, Fgf9, Fcna, C5h1orf210, Mal2, Alb,
Depp1, Canx, Slco1a1, Gdi2, Hspa8, Phb2, Apoa5, Magt1
